Gene set: STK410283
Species: Homo sapiens
Database: Harmonizome dataset DeepCoverMOA Drug Mechanisms of Action
Link: https://pubchem.ncbi.nlm.nih.gov/compound/17250844
Set type: drug perturbation
Association: gene-small molecule associations by differential expression of gene following small molecule perturbation
Measurement: protein expression by mass spectrometry

High expression (100):
PAH, APOB, LAPTM4A, ITM2B, NDFIP2, APOE, TMEM59, ITM2C, APLP2, GINM1, NCOA4, NCAM1, NDFIP1, HMGCS1, SCD, TMEM248, HMGCR, SPINT2, LRP10, PSAP, APP, MSMO1, RNF149, B4GALT5, OSMR,
PCSK9, FDFT1, TNFSF9, TAX1BP1, TNFRSF10D, COL17A1, AREG, RNF130, MFGE8, NBR1, MAP1LC3B2, SQLE, LPIN1, LDLR, UGCG, GRN, TNFRSF10B, PCDHGA10, FGFR4, ADGRG1, TNFRSF21, IDI1, PTPRS, IL13RA1, BMPR1A,
CTSA, MFAP3L, CALCOCO2, IFNGR1, BDP1, SLC38A2, ACSS2, DHCR7, LSS, CYP51A1, ANGPTL4, F2RL1, TSPAN3, GJB3, LRP11, HIF1A, HS6ST2, IGSF8, FAT1, CTSV, CCDC112, SC5D, UNC5B, SDCBP, PLAU,
PTTG1IP, MYRF, JAG1, PLD3, TIMP1, SQSTM1, STARD4, SGMS2, SDC4, CTSL, STEAP3, ZNF616, MVK, HGFAC, TACSTD2, CD81, LRP12, ALDOC, TMEM185B, BMPR1B, DNAH6, PRSS8, PTPRF, IFITM3, SLC43A2

Low expression (99):
- SLC25A39 (solute carrier family 25 member 39)
- MUTYH (mutY DNA glycosylase)
- TLE1 (TLE family member 1, transcriptional corepressor)
- NTHL1 (nth like DNA glycosylase 1)
- CACNA1E (calcium voltage-gated channel subunit alpha1 E)
- FNIP1 (folliculin interacting protein 1)
- SYTL3 (synaptotagmin like 3)
- MT2A (metallothionein 2A)
- NEK2 (NIMA related kinase 2)
- VCF1 (VCP nuclear cofactor family member 1)
- DHFR (dihydrofolate reductase)
- LRRC58 (leucine rich repeat containing 58)
- DERPC (DERPC proline and glycine rich nuclear protein)
- SELENOH (selenoprotein H)
- SELENOW (selenoprotein W)
- DEPDC1 (DEP domain containing 1)
- PITX1 (paired like homeodomain 1)
- CCDC85B (coiled-coil domain containing 85B)
- MARCKSL1 (MARCKS like 1)
- DNA2 (DNA replication helicase/nuclease 2)
- PACSIN1 (protein kinase C and casein kinase substrate in neurons 1)
- RGN (regucalcin)
- GPX4 (glutathione peroxidase 4)
- COA4 (cytochrome c oxidase assembly factor 4 homolog)
- KLHL15 (kelch like family member 15)
- ZNF337 (zinc finger protein 337)
- PLIN2 (perilipin 2)
- GPX1 (glutathione peroxidase 1)
- ALDH1A1 (aldehyde dehydrogenase 1 family member A1)
- ENO1 (enolase 1)
- ERVK3-1 (endogenous retrovirus group K3 member 1)
- ZFP36L1 (ZFP36 like 1 zinc finger CCCH-type)
- ZNF724 (zinc finger protein 724)
- PRKCH (protein kinase C eta)
- PRR3 (proline rich 3)
- MT1E (metallothionein 1E)
- TRAIP (TRAF interacting protein)
- NOL12 (nucleolar protein 12)
- PPP1R14B (protein phosphatase 1 regulatory inhibitor subunit 14B)
- TMEM134 (transmembrane protein 134)
- HOXB4 (homeobox B4)
- RAB11FIP1 (RAB11 family interacting protein 1)
- ZNF317 (zinc finger protein 317)
- INPP5K (inositol polyphosphate-5-phosphatase K)
- CDK6 (cyclin dependent kinase 6)
- KMT2B (lysine methyltransferase 2B)
- MARCKS (myristoylated alanine rich protein kinase C substrate)
- RWDD2A (RWD domain containing 2A)
- MT1L (metallothionein 1L (pseudogene))
- MT1F (metallothionein 1F)
- RASSF2 (Ras association domain family member 2)
- H3C1 (H3 clustered histone 1)
- POLR1H (RNA polymerase I subunit H)
- PIM1 (Pim-1 proto-oncogene, serine/threonine kinase)
- GPN3 (GPN-loop GTPase 3)
- DYM (dymeclin)
- CIAO3 (cytosolic iron-sulfur assembly component 3)
- TMBIM6 (transmembrane BAX inhibitor motif containing 6)
- PPAT (phosphoribosyl pyrophosphate amidotransferase)
- TRAPPC6A (trafficking protein particle complex subunit 6A)
- CSTPP1 (centriolar satellite-associated tubulin polyglutamylase complex regulator 1)
- TPD52L1 (TPD52 like 1)
- PRIM2 (DNA primase subunit 2)
- FAM117B (family with sequence similarity 117 member B)
- F8A1 (coagulation factor VIII associated 1)
- FAM3C (FAM3 metabolism regulating signaling molecule C)
- PDSS1 (decaprenyl diphosphate synthase subunit 1)
- SDHB (succinate dehydrogenase complex iron sulfur subunit B)
- CFAP58 (cilia and flagella associated protein 58)
- JPT1 (Jupiter microtubule associated homolog 1)
- CDK5RAP1 (CDK5RAP1 mitochondrial tRNA methylthiotransferase)
- UHMK1 (U2AF homology motif kinase 1)
- CRIPT (CXXC repeat containing interactor of PDZ3 domain)
- EIF4EBP2 (eukaryotic translation initiation factor 4E binding protein 2)
- DDX12P (DEAD/H-box helicase 12, pseudogene)
- RAB11FIP2 (RAB11 family interacting protein 2)
- MLPH (melanophilin)
- SDE2 (spliceosome associated SDE2)
- SKP2 (S-phase kinase associated protein 2)
- BNIP2 (BCL2 interacting protein 2)
- ATG10 (autophagy related 10)
- ELP3 (elongator acetyltransferase complex subunit 3)
- CISD1 (CDGSH iron sulfur domain 1)
- ELK1 (ETS transcription factor ELK1)
- GPBP1 (GC-rich promoter binding protein 1)
- HES1 (hes family bHLH transcription factor 1)
- C19orf53 (chromosome 19 open reading frame 53)
- PRIMPOL (primase and DNA directed polymerase)
- ABRACL (ABRA C-terminal like)
- SOX7 (SRY-box transcription factor 7)
- CDKN3 (cyclin dependent kinase inhibitor 3)
- CENPM (centromere protein M)
- DCAF15 (DDB1 and CUL4 associated factor 15)
- DYNLT2B (dynein light chain Tctex-type 2B)
- SFR1 (SWI5 dependent homologous recombination repair protein 1)
- TYW2 (tRNA wybutosine-synthesizing protein 2)
- MMACHC (metabolism of cobalamin associated C)
- ARHGAP28 (Rho GTPase activating protein 28)
- FOSL1 (FOS like 1, AP-1 transcription factor subunit)
